Experiment: RUNX1 KO MOUSE GSE40155 CREEDSID GENE 1492 DOWN
Species: Mus musculus (genes given as human orthologs)
Database: ChEA3 benchmark signatures
Content: genes that go down after a single transcription factor is knocked out, knocked down or overexpressed (GEO study)

Genes (255):
ABRACL ACADVL ACOT1 ADH5 ADNP AHCY AHSP ALDH1A1 ANP32B ANXA2 APEX1 APRT AQP9 ARAP2 ARL3 ARPC5L ASNS ATAD3A B3GNT5 BAG1 BEX1 BLMH CACYBP CCDC90B CCT3
CCT6A CCT7 CD72 CDC123 CDK4 CDK5RAP3 CDV3 CEP19 CHDH CHORDC1 CKS2 CNBP COX4I1 COX5A COX5B COX6C CRIP1 CTSL CTSS CYC1 CYCS DCTPP1 DDB1 DDX1 DDX4
DEXI DIPK1B DMAC1 DNAJB1 DNAJC9 DNTT DTD1 DUSP16 DYNLL1 EEF1E1 EEF1G EEF2 EI24 EIF3G EIF4B EMB EMP1 ERH EXOSC7 EZH2 FABP5 FBL FBP1 FDX1 FFAR2
FKBP3 FLNA FLT3 FXN GAR1 GCSAM GCSH GGA2 GINS1 GLOD4 GMNN GNL3 GRPEL1 GTF2F1 GTF3C4 HARS1 HAUS4 HDAC1 HELLS HEMGN HHEX HIGD2A HMGB3 HMGCS1 HMGN1
HMGN5 HMGXB4 HNRNPU HSP90AB1 HSPD1 HSPE1 IDH2 IL18 IL1R1 IMPDH2 IPO7 ITIH5 KARS1 KCNN4 KLF1 LAPTM4B LCK LDHB LGALS1 LRRC40 LSM8 LSP1 LTB LUC7L3 LYAR
MACROH2A1 MAGOH MALAT1 MCM4 MCM5 MCM7 MED10 MIF MLEC MPEG1 MRPL12 MRPL18 MRPL24 MRPS28 MRPS33 MSL2 MTHFD1 MYG1 MYL10 MYL6 NAP1L4 NAXE NDN NDUFA1 NDUFA9
NDUFB6 NDUFB8 NDUFS3 NDUFS6 NDUFV1 NKG7 NME1 NME2 NOP56 NOTCH1 NPC2 NR1I3 NR2F6 NSFL1C NUCLEOLIN NUDC NUDT1 NUDT16L1 ODC1 OSBPL1A PAIP2 PARK7 PBDC1 PDCD5 PDHA1
PEBP1 PFDN6 PGK1 PGLS PGLYRP2 PGRMC1 PHB2 PHGDH PISD POLR2L POLR3H PPA1 PPAN PPP1R14B PRDX2 PSMB3 PSMB5 PSMC2 PSMD14 PSMD2 PTMA PTPRCAP RANBP1 RANGRF RARS1
RBBP7 RBMXL1 REXO2 RIDA RILPL2 ROMO1 RPL15 RPL17 RPL22L1 RPL28 RPL36 RPN1 RPS2 RTP4 S100A4 SAMM50 SARS1 SEC24D SERPINF1 SIRT3 SLC25A4 SLC25A53 SLC39A1 SLC39A6 SMARCC1
SMIM14 SNHG8 SNRPD2 SNU13 STMN1 SYCE2 TBXA2R TIMELESS TIMM10 TKT TMEM160 TMEM98 TOMM5 TPI1 TRPV2 TTC13 TUBA1A UBAC1 UBE2E1 UBTF UFC1 UFSP2 UNG USE1 VCP
WDHD1 XIST XRCC6 ZBTB7A ZMAT2
